CPC007 VCAP 6H-BRD-K13665914-10.0
Homo sapiens, Enrichr library LINCS L1000 Chem Pert

Set type: genes differentially expressed after treatment with a drug or compound
Resource: https://clue.io/

Up-regulated or higher (42):
- DLEC1 (DLEC1 cilia and flagella associated protein)
- BPESC1 (blepharophimosis, epicanthus inversus and ptosis candidate 1)
- NOX1 (NADPH oxidase 1)
- COPZ1 (coat protein complex I subunit zeta 1)
- ARHGAP19 (Rho GTPase activating protein 19)
- ADD3 (adducin 3)
- NPAS2 (neuronal PAS domain protein 2)
- WFDC8 (WAP four-disulfide core domain 8)
- TEAD3 (TEA domain transcription factor 3)
- NFIB (nuclear factor I B)
- COCH (cochlin)
- PPP6R1 (protein phosphatase 6 regulatory subunit 1)
- ATXN1 (ataxin 1)
- SLC27A3 (solute carrier family 27 member 3)
- PRAMEF11 (PRAME family member 11)
- GAPDH (glyceraldehyde-3-phosphate dehydrogenase)
- CYLD (CYLD lysine 63 deubiquitinase)
- CUL9 (cullin 9)
- TBC1D1 (TBC1 domain family member 1)
- HSPG2 (heparan sulfate proteoglycan 2)
- COPS7B (COP9 signalosome subunit 7B)
- PGAM1 (phosphoglycerate mutase 1)
- HUNK (hormonally up-regulated Neu-associated kinase)
- HMOX1 (heme oxygenase 1)
- RASA1 (RAS p21 protein activator 1)
- RREB1 (ras responsive element binding protein 1)
- PCNA (proliferating cell nuclear antigen)
- LSM14A (LSM14A mRNA processing body assembly factor)
- ZRSR2 (zinc finger CCCH-type, RNA binding motif and serine/arginine rich 2)
- ZYX (zyxin)
- DTX2 (deltex E3 ubiquitin ligase 2)
- CADM4 (cell adhesion molecule 4)
- ZNF93 (zinc finger protein 93)
- PUF60 (poly(U) binding splicing factor 60)
- RPA1 (replication protein A1)
- SMC3 (structural maintenance of chromosomes 3)
- ARHGEF18 (Rho/Rac guanine nucleotide exchange factor 18)
- NPEPL1 (aminopeptidase like 1)
- NRIP3 (nuclear receptor interacting protein 3)
- GJB3 (gap junction protein beta 3)
- PRAMEF12 (PRAME family member 12)
- ZNRF4 (zinc and ring finger 4)

Down-regulated or lower (20):
ACTB, APOC4, ARL4C, ARMH3, ASIC2, AZI2, BRCA2, C2orf68, CA12, CANX, CASKIN2, CCHCR1, DENR, DNAH3, GPR135, GYPA, PKP3, PLS1, PSMB10, SLC35F6
